phenoxybenzamine-4652
Homo sapiens, Harmonizome dataset CMAP Signatures of Differentially Expressed Genes for Small Molecules

Set type: small molecule perturbation
Association: gene-small molecule associations by differential expression of gene following small molecule perturbation
Measurement: gene expression by microarray

Increased expression (98):
- IL7R (interleukin 7 receptor)
- MT1F (metallothionein 1F)
- MMP15 (matrix metallopeptidase 15)
- PPP1R15A (protein phosphatase 1 regulatory subunit 15A)
- MT1X (metallothionein 1X)
- SAP18 (Sin3A associated protein 18)
- ZNF419 (zinc finger protein 419)
- GADD45A (growth arrest and DNA damage inducible alpha)
- GABARAPL1 (GABA type A receptor associated protein like 1)
- DOC2B (double C2 domain beta)
- ABCF2 (ATP binding cassette subfamily F member 2)
- HSPA6 (heat shock protein family A (Hsp70) member 6)
- SLC7A11 (solute carrier family 7 member 11)
- CEBPB (CCAAT enhancer binding protein beta)
- IL2 (interleukin 2)
- GRIK3 (glutamate ionotropic receptor kainate type subunit 3)
- XBP1 (X-box binding protein 1)
- HNRNPM (heterogeneous nuclear ribonucleoprotein M)
- RAI2 (retinoic acid induced 2)
- RUNDC3A (RUN domain containing 3A)
- ARG2 (arginase 2)
- TNFAIP3 (TNF alpha induced protein 3)
- MAFG (MAF bZIP transcription factor G)
- FOS (Fos proto-oncogene, AP-1 transcription factor subunit)
- SLC3A2 (solute carrier family 3 member 2)
- SLC30A1 (solute carrier family 30 member 1)
- NUPR1 (nuclear protein 1, transcriptional regulator)
- SOX30 (SRY-box transcription factor 30)
- N4BP2L2 (NEDD4 binding protein 2 like 2)
- HSPA1A (heat shock protein family A (Hsp70) member 1A)
- HEXIM1 (HEXIM P-TEFb complex subunit 1)
- ZBTB43 (zinc finger and BTB domain containing 43)
- PMAIP1 (phorbol-12-myristate-13-acetate-induced protein 1)
- PRDM2 (PR/SET domain 2)
- MT1M (metallothionein 1M)
- CRYAB (crystallin alpha B)
- KLHL24 (kelch like family member 24)
- ASNS (asparagine synthetase (glutamine-hydrolyzing))
- MT1HL1 (metallothionein 1H like 1)
- DNAJB1 (DnaJ heat shock protein family (Hsp40) member B1)
- RPL31 (ribosomal protein L31)
- RNF122 (ring finger protein 122)
- JMJD6 (jumonji domain containing 6, arginine demethylase and lysine hydroxylase)
- FOXP3 (forkhead box P3)
- NR4A2 (nuclear receptor subfamily 4 group A member 2)
- ZNF165 (zinc finger protein 165)
- MT1H (metallothionein 1H)
- OSGIN1 (oxidative stress induced growth inhibitor 1)
- PGF (placental growth factor)
- RFPL3 (ret finger protein like 3)
- MRAS (muscle RAS oncogene homolog)
- RND1 (Rho family GTPase 1)
- DDIT4 (DNA damage inducible transcript 4)
- H2AC16 (H2A clustered histone 16)
- PCK2 (phosphoenolpyruvate carboxykinase 2, mitochondrial)
- LYRM9 (LYR motif containing 9)
- DNAJB4 (DnaJ heat shock protein family (Hsp40) member B4)
- DDIT3 (DNA damage inducible transcript 3)
- MMP11 (matrix metallopeptidase 11)
- FGF18 (fibroblast growth factor 18)
- MAFF (MAF bZIP transcription factor F)
- N4BP2L1 (NEDD4 binding protein 2 like 1)
- STC2 (stanniocalcin 2)
- SAT1 (spermidine/spermine N1-acetyltransferase 1)
- CHCHD7 (coiled-coil-helix-coiled-coil-helix domain containing 7)
- PLA2G3 (phospholipase A2 group III)
- OSR2 (odd-skipped related transciption factor 2)
- MAP1B (microtubule associated protein 1B)
- TENT5A (terminal nucleotidyltransferase 5A)
- SQSTM1 (sequestosome 1)
- ATF3 (activating transcription factor 3)
- MT1E (metallothionein 1E)
- GADD45B (growth arrest and DNA damage inducible beta)
- KCNAB1 (potassium voltage-gated channel subfamily A regulatory beta subunit 1)
- TRIB3 (tribbles pseudokinase 3)
- HSPH1 (heat shock protein family H (Hsp110) member 1)
- DUSP1 (dual specificity phosphatase 1)
- RFPL2 (ret finger protein like 2)
- KCNJ2 (potassium inwardly rectifying channel subfamily J member 2)
- C2CD2L (C2CD2 like)
- HMOX1 (heme oxygenase 1)
- CDKN1A (cyclin dependent kinase inhibitor 1A)
- EGR1 (early growth response 1)
- CHAC1 (ChaC glutathione specific gamma-glutamylcyclotransferase 1)
- PSMB1 (proteasome 20S subunit beta 1)
- DNAJB9 (DnaJ heat shock protein family (Hsp40) member B9)
- NUP88 (nucleoporin 88)
- HSD17B7 (hydroxysteroid 17-beta dehydrogenase 7)
- COPE (coat protein complex I subunit epsilon)
- HBP1 (HMG-box transcription factor 1)
- LOC1720
- FICD (FIC domain protein adenylyltransferase)
- EPB41L5 (erythrocyte membrane protein band 4.1 like 5)
- ADM (adrenomedullin)
- TSPYL2 (TSPY like 2)
- HERPUD1 (homocysteine inducible ER protein with ubiquitin like domain 1)
- SLA (Src like adaptor)
- TNFSF9 (TNF superfamily member 9)

Decreased expression (99):
ANKFY1 ARHGAP32 ARL14 ATAD2B B3GNT1 BCL7A BNC2 CDCA4 CEP112 CHST10 CLCN5 CPEB1 CTSF DENND1B DNMBP DUSP4 E2F8 F2RL1 FAM120C FZD4 FZD8 GABBR1 GLI3 GNA14 GNAZ
GPHN GPR87 GRAMD1B GRHL2 GRPR GTF2I GUSBP3 H1-0 HAS2 HDAC7 HIRA HJURP HOXA10 HOXB13 HOXC8 HPS6 ID1 IFIT1 IGSF3 INHBB KIF15 KIFC1 KLF7 KMT5A LMNB1
LOC100272216 MRM1 MRTFB MSL1 MTCL1 MUC3B MXD3 MYO1E NDP NOL12 NR3C2 NSD1 OTUB2 PALMD PBX3 PCYT2 PID1 PIK3C2B PLEKHA6 PPARG PPM1H PRSS8 PSD3 PSRC1 RBM12
SEMA3A SGMS1 SHROOM2 SLC22A5 SLC25A12 SLITRK5 SOX9 SPRY1 SYNPO SYTL2 TANC2 TASP1 TBL1XR1 TCF7L2 TGFBR2 TMEM131L TNFRSF11A TNRC6B TOR4A TSKU VANGL1 WDR7 WDR76 ZNF365
